Organism: Homo sapiens
Source: Harmonizome dataset LINCS L1000 CMAP Signatures of Differentially Expressed Genes for Small Molecules
Set type: small molecule perturbation
Association: gene-small molecule associations by differential expression of gene following small molecule perturbation
Measurement: gene expression by L1000 assay

Increased expression (102):
1060P11.3, ACSL3, ALDH1A3, APOD, AQP3, ASNS, ATF3, ATP1B1, BMP2, BTG1, CAPN2, CCL20, CD9, CDC42, CDC42EP3, CFB, CHD7, COL9A3, COMP, CST6, CXCL8, DDIT4, DSP, DUSP4, DUSP5,
EGR1, EGR3, ENO2, FADS1, FADS2, FEZ1, FN1, FOSL1, FOXO3, GADD45A, GDF15, GPRC5A, HMGCS1, HMOX1, HSPA2, ICAM1, IGKC, IL32, IL7R, INHBA, INPP4B, IRS2, ITGB5, JUN, JUNB,
KLF6, KRT7, LAMB3, LAMC2, LCN2, LGALS3BP, LIF, LTBP3, MAFF, MAP1B, MMP7, MTSS1, NAMPT, NEFL, NFKB1, NFKBIA, NKX3-1, NRIP1, NT5E, OPTN, PHLDA2, PIEZO2, PLAT, PMEPA1, QKI,
RELB, RHOB, RPL37A, RPL38, RPS11, RRP12, S100A6, S100P, SCNN1A, SCUBE2, SDC4, SERPINA3, SLPI, SOX4, SQSTM1, TACC2, TACSTD2, TGM2, TNFAIP3, TNFRSF12A, TSC22D1, TSKU, TUBB2B, TXNRD1, UGDH,
ZFP36L1, ZYX

Decreased expression (43):
- ZDHHC11 (zDHHC palmitoyltransferase 11)
- UBR7 (ubiquitin protein ligase E3 component n-recognin 7)
- SDC2 (syndecan 2)
- EFHD1 (EF-hand domain family member D1)
- E2F2 (E2F transcription factor 2)
- CITED2 (Cbp/p300 interacting transactivator with ED-rich tail 2)
- IARS2 (isoleucyl-tRNA synthetase 2, mitochondrial)
- ALDH1A1 (aldehyde dehydrogenase 1 family member A1)
- CDKN2C (cyclin dependent kinase inhibitor 2C)
- RAD51C (RAD51 paralog C)
- S100A8 (S100 calcium binding protein A8)
- SMPDL3A (sphingomyelin phosphodiesterase acid like 3A)
- IMPA2 (inositol monophosphatase 2)
- HDDC2 (HD domain containing 2)
- TMSB15A (thymosin beta 15A)
- HLF (HLF transcription factor, PAR bZIP family member)
- CDC20 (cell division cycle 20)
- NID2 (nidogen 2)
- ADGRL4 (adhesion G protein-coupled receptor L4)
- GNAS (GNAS complex locus)
- COMMD8 (COMM domain containing 8)
- DPYD (dihydropyrimidine dehydrogenase)
- POLG2 (DNA polymerase gamma 2, accessory subunit)
- ZWINT (ZW10 interacting kinetochore protein)
- RGS5 (regulator of G protein signaling 5)
- PLAC8 (placenta associated 8)
- PRC1 (protein regulator of cytokinesis 1)
- NHERF1 (NHERF family PDZ scaffold protein 1)
- ACTA2 (actin alpha 2, smooth muscle)
- CD38 (CD38 molecule)
- GRB7 (growth factor receptor bound protein 7)
- HNMT (histamine N-methyltransferase)
- ANPEP (alanyl aminopeptidase, membrane)
- SNRNP25 (small nuclear ribonucleoprotein U11/U12 subunit 25)
- LGR4 (leucine rich repeat containing G protein-coupled receptor 4)
- RBM3 (RNA binding motif protein 3)
- HMGN3 (high mobility group nucleosomal binding domain 3)
- P2RY14 (purinergic receptor P2Y14)
- PMM2 (phosphomannomutase 2)
- FGFR3 (fibroblast growth factor receptor 3)
- ENPP2 (ectonucleotide pyrophosphatase/phosphodiesterase 2)
- COL3A1 (collagen type III alpha 1 chain)
- ADA2 (adenosine deaminase 2)

Gene set: BRD-K55844427_-666_MCF7_24.0_h_10.0_um
